# fipexide-1560

Organism: Homo sapiens
Source: Harmonizome dataset CMAP Signatures of Differentially Expressed Genes for Small Molecules
Set type: small molecule perturbation
Association: gene-small molecule associations by differential expression of gene following small molecule perturbation
Measurement: gene expression by microarray

Increased expression (99):
RGS10 EPS8L1 SULT1B1 FPGS TBXA2R KIZ SLC23A2 AAK1 NADK GIMAP5 SLC24A2 TRAF3IP2 MACROH2A1 INO80D RAD17 SLC11A1 NPAP1 ACAA2 CDK6 SMAD3 STX2 TMC6 BNC2 NFKBIL1 CYP2A7
TCP11L1 PCSK1N GFOD2 CYP4F12 TOMM22 RAB22A ORC4 CYP2A6 P2RX6 NDRG2 EPHB2 GLB1L2 CYRIA CLCN7 SRD5A1 SLC15A3 CD84 TET3 PCDHB6 NFYA CYP4A11 OBSL1 GLRX3 RAB11B SLITRK5
SEC31B SAMM50 PLIN2 IFITM1 TRAF1 CTRC HTRA1 GMEB1 TIMP3 MCL1 TMEM161A ATG4B FH ACAN BMP7 SDC2 KAT6B DPH2 CYP2D6 IGSF6 SIRT5 MED6 SH3BP2 PIK3IP1 BMAL1
PPP1R13L DOK2 MBD3 ATP5MC2 TRAIP TTC23 N4BP1 ZC3H13 RHPN1-AS1 IL6R SCAPER FGFBP1 TUFT1 ACO1 ELK1 PSG3 GSK3A PKD1 SRPRA RIC8A TRA MISP PICK1 TP53I3

Decreased expression (100):
ACADM ACOT9 ALPK1 ANKRA2 ANKZF1 APOBR ATP8B1 BAP1 CCNE2 CCP110 CHST2 CHUK CLEC2B CTR9 DAAM1 DHX8 DIXDC1 DLEU2 DPYD DYSF EIF2AK3 ERO1A FAM174C FAM222B FAM3C
FBRS FCGR2B GBP2 GPATCH2 GPR137B GTF3C4 H2AC25 HIRA INPP5F IRF2BP1 KPNA4 LIG1 LSP1 LYRM2 LZTR1 MAGEF1 MAGOHB MAPKBP1 MEAF6 MFSD11 MITF MSN MTG1 MUTYH NACA4P
NECTIN2 NTAQ1 ORC6 P2RY6 PAFAH1B3 PAK1IP1 PARG PCNA PISD PKD2 PLIN3 PNRC1 PPP1CC RANBP6 RBBP5 RCBTB1 RCBTB2 RELB RNF125 RPL23AP32 RPRD2 RPS6KC1 SCML1 SDC4 SDHAF3
SEC61B SETMAR SHCBP1 SLC25A24 SREBF1 STK39 SUCO SYF2 TBL1XR1 TJP2 TMA16 TMEM131L TRIM22 TTC4 TUBA1A VOPP1 VPS11 WDR82 ZEB2 ZNF140 ZNF264 ZNF33B ZNF430 ZNF529 ZNF652
